Organism: Homo sapiens
Source: Harmonizome dataset CMAP Signatures of Differentially Expressed Genes for Small Molecules
Set type: small molecule perturbation
Association: gene-small molecule associations by differential expression of gene following small molecule perturbation
Measurement: gene expression by microarray

Increased expression (98):
- PITPNM1 (phosphatidylinositol transfer protein membrane associated 1)
- PKD1 (polycystin 1, transient receptor potential channel interacting)
- GATA2 (GATA binding protein 2)
- G3BP1 (G3BP stress granule assembly factor 1)
- PTP4A3 (protein tyrosine phosphatase 4A3)
- ZSCAN31 (zinc finger and SCAN domain containing 31)
- QTGAL (queuosine-tRNA galactosyltransferase)
- GBP2 (guanylate binding protein 2)
- STAG3L4 (STAG3 cohesin complex component like 4 (pseudogene))
- MYCL (MYCL proto-oncogene, bHLH transcription factor)
- ZNF277 (zinc finger protein 277)
- TTLL3 (tubulin tyrosine ligase like 3)
- SPPL2B (signal peptide peptidase like 2B)
- MGAT3 (beta-1,4-mannosyl-glycoprotein 4-beta-N-acetylglucosaminyltransferase)
- GON4L (gon-4 like)
- INO80D (INO80 complex subunit D)
- JUN (Jun proto-oncogene, AP-1 transcription factor subunit)
- ZNF365 (zinc finger protein 365)
- SUGP1 (SURP and G-patch domain containing 1)
- ZBTB17 (zinc finger and BTB domain containing 17)
- NCAPH2 (non-SMC condensin II complex subunit H2)
- TADA2A (transcriptional adaptor 2A)
- C22orf46P (chromosome 22 open reading frame 46, pseudogene)
- N4BP2L2 (NEDD4 binding protein 2 like 2)
- BTD (biotinidase)
- WDR91 (WD repeat domain 91)
- KLHL25 (kelch like family member 25)
- RARA (retinoic acid receptor alpha)
- ZNF8 (zinc finger protein 8)
- SREK1IP1 (SREK1 interacting protein 1)
- APC (APC regulator of Wnt signaling pathway)
- ST3GAL5 (ST3 beta-galactoside alpha-2,3-sialyltransferase 5)
- HOXC10 (homeobox C10)
- MLLT10 (MLLT10 histone lysine methyltransferase DOT1L cofactor)
- DUSP4 (dual specificity phosphatase 4)
- ABCA2 (ATP binding cassette subfamily A member 2)
- FCHO1 (FCH and mu domain containing endocytic adaptor 1)
- RNF25 (ring finger protein 25)
- FAM184A (family with sequence similarity 184 member A)
- PLXNB1 (plexin B1)
- RPL13P5 (ribosomal protein L13 pseudogene 5)
- FGL1 (fibrinogen like 1)
- RELB (RELB proto-oncogene, NF-kB subunit)
- TTC9 (tetratricopeptide repeat domain 9)
- DNAAF1 (dynein axonemal assembly factor 1)
- THAP3 (THAP domain containing 3)
- SMARCA4 (SWI/SNF related BAF chromatin remodeling complex subunit ATPase 4)
- MCOLN3 (mucolipin TRP cation channel 3)
- TRAPPC14 (trafficking protein particle complex subunit 14)
- CTDSPL (CTD small phosphatase like)
- ALMS1 (ALMS1 centrosome and basal body associated protein)
- RASSF7 (Ras association domain family member 7)
- SIK1 (salt inducible kinase 1)
- SNAPC4 (small nuclear RNA activating complex polypeptide 4)
- ARHGEF1 (Rho guanine nucleotide exchange factor 1)
- MAFF (MAF bZIP transcription factor F)
- ATN1 (atrophin 1)
- ETV5 (ETS variant transcription factor 5)
- PHKA2 (phosphorylase kinase regulatory subunit alpha 2)
- HPS4 (HPS4 biogenesis of lysosomal organelles complex 3 subunit 2)
- FLJ11710
- KIF13A (kinesin family member 13A)
- SETD1A (SET domain containing 1A, histone lysine methyltransferase)
- SLC25A23 (solute carrier family 25 member 23)
- MAGI1 (membrane associated guanylate kinase, WW and PDZ domain containing 1)
- CAMK2G (calcium/calmodulin dependent protein kinase II gamma)
- OTUD4 (OTU deubiquitinase 4)
- SCN1B (sodium voltage-gated channel beta subunit 1)
- SEC61A2 (SEC61 translocon subunit alpha 2)
- CUL7 (cullin 7)
- SEMA3B (semaphorin 3B)
- MALT1 (MALT1 paracaspase)
- MUC5B (mucin 5B, oligomeric mucus/gel-forming)
- GNG7 (G protein subunit gamma 7)
- NOD1 (nucleotide binding oligomerization domain containing 1)
- SNTA1 (syntrophin alpha 1)
- SPTLC2 (serine palmitoyltransferase long chain base subunit 2)
- CDKAL1 (CDKAL1 threonylcarbamoyladenosine tRNA methylthiotransferase)
- ZZEF1 (zinc finger ZZ-type and EF-hand domain containing 1)
- IFITM1 (interferon induced transmembrane protein 1)
- ZNF589 (zinc finger protein 589)
- SRC (SRC proto-oncogene, non-receptor tyrosine kinase)
- CBFA2T2 (CBFA2/RUNX1 partner transcriptional co-repressor 2)
- B4GALNT1 (beta-1,4-N-acetyl-galactosaminyltransferase 1)
- PEX26 (peroxisomal biogenesis factor 26)
- ADAP1 (ArfGAP with dual PH domains 1)
- TPCN1 (two pore segment channel 1)
- AHDC1 (AT-hook DNA binding motif containing 1)
- FGFR1 (fibroblast growth factor receptor 1)
- SBF1 (SET binding factor 1)
- DRC9 (dynein regulatory complex subunit 9)
- ABHD14A (abhydrolase domain containing 14A)
- ACVR1B (activin A receptor type 1B)
- PTPN21 (protein tyrosine phosphatase non-receptor type 21)
- LRRC61 (leucine rich repeat containing 61)
- ZKSCAN5 (zinc finger with KRAB and SCAN domains 5)
- NR3C1 (nuclear receptor subfamily 3 group C member 1)
- CUEDC1 (CUE domain containing 1)

Decreased expression (98):
ACSL4, ADAP2, ARHGEF3, ATAD5, C11orf21, C19orf73, CARTPT, CCDC186, CCDC68, CCDC85C, CCNT1, CEP85, CEP97, CGREF1, CILK1, CLCF1, CPA4, CRYBG3, CYP20A1, CYP4B1, DAPP1, DBNDD1, DMTN, EHMT1, ERCC4,
EXOC5, F3, FBXL2, FBXO3, FOS, GATA4, GDAP1, GNA13, GP6, GPR27, GPRASP1, GTF2I, H2BC4, H3C6, HSD17B14, IPO8, IQSEC2, ITGA10, KCNS1, KCTD20, KIR2DL3, KMT5A, LOC202181, LSM14B, MBTD1,
MCC, MIS18BP1, MPDU1, MRPL44, MTNAP1, MYOZ3, NDUFAF7, NHERF2, NKAIN1, NPY1R, OSMR, OVGP1, PAIP2B, PCNX4, PCOTH, PELI1, PIN1, PLA2G10, PLCB3, POLR3D, PRB4, RAB23, RNF31, RNF43, ROM1,
RPL23AP7, RSF1, RTL10, SCYL2, SEC14L2, SERTAD3, SH3GLB2, SIX1, SPRYD7, STON1, TAF13, TCP10L3, TK1, TMA16, TMC7, TMOD3, TMPRSS6, TRAIP, TTF2, YPEL1, ZBTB6, ZKSCAN3, ZNF37BP

Gene set: SB-202190-7054
